# Phenobarbital-80 mg/kg in Water-Rat-Liver-5d

Organism: Rattus norvegicus
Source: Enrichr library DrugMatrix
Set type: genes differentially expressed in rat or human cells and tissues after a compound
Resource: https://ntp.niehs.nih.gov/drugmatrix/

Up-regulated or higher (280):
Abcb11, Abcc2, Abcc3, Acaa1b, Acadm, Acads, Acox1, Acsl1, Actr10, Adora3, Adtrp, Akr1c14, Akr1d1, Akr7a3, Alas1, Aox1, Apoa1, Apoa2, Apoc1, Apoo, Arf4, Arf5, Atp5f1a, Atp5f1c, Atp5mc2,
Atp5mc3, Atp5pb, Atp5po, Avpr1a, Banf1, Bcap31, Bckdhb, Bri3, Btbd2, C10h5orf15, C17h6orf62-ps1, C1qbp, C2, C3, C4bpb, Calm2, Calm3, Canx, Capn15, Casp4, Cavin3, Cdc42, Ceacam1, Cebpa, Ces1c,
Cfi, Cfl1, Chmp5, Chst10, Clcn1, Clta, Clu, Col18a1, Copz1, Cox5a, Cp, Cpb2, Cpq, Csrp1, Cth, Ctsc, Ctsd, Ctsl, Cxcl12, Cxcl9, Cyp1a2, Cyp2a2, Cyp2c11, Cyp2c6, Cyp3a23-3a1,
Cyp3a9, Cyp51, Dapk1, Ddc, Ddx6, Dhrs3, Dhtkd1, Dstn, Dusp7, Dynll2, Ebp, Ece1, Echs1, Eci3, Egfr, Eif5b-ps1, Emc3, Enpp1, Enpp2, Epcam, Ephx1, Ephx2, Etfb, Faap24, Fads1,
Fah, Fgf2, Foxa3, Fth1, Furin, G6pc1, Gabarap, Gamt, Gckr, Gclc, Ggcx, Gjb1, Glod5, Glyr1, Gnai3, Gsr, Gsta2, Gstm1, Gstt3, Gucy1b2, Hadh, Hand1, Havcr1, Helz2, Hibadh,
Hmga2, Hmgcs1, Hnrnpm, Hoga1, Hp, Hrg, Hsbp1, Hsd17b12, Hsd17b2, Hsd17b6, Hsd3b7, Icam1, Inhbe, Insig2, Ip6k1, Irf9, Itih4, Pnp, Krcc1, Lactb2, Litaf, Lsr, Lypla2, Macroh2a1, Maf,
Maob, Map2k5, Me1, Mgat3, Mif, Mrfap1, Mrpl41, Msmo1, Mst1, Myh9, Myo9b, Napa, Ncl-ps1, Ndfip1, Nfe2l2, Nlgn2, Nlrp6, Nploc4, Nptxr, Nqo1, Nsdhl, Oas1k, Orm1, Os9, Osgin1,
Otc, P2ry2, P4hb, Pabir1, Pcca, Pdia3, Pecr, Perp, Pfdn1, Pgam1, Pgk1, Pgrmc1, Pgrmc2, Phpt1, Plg, Plin3, Plpp3, Pon1, Pon2, Popdc2, Ppp2r1b, Prdx2, Psma5, Psmd2, Pts,
Rab11a, Rack1, Ranbp1, Rbm8a, Rbp1, Rcbtb2, Reep6, RGD1309362, RGD1561181, RGD1564906, RGD1565157, Rhoa, Rida, Rmnd5a, Rnase4, Rnaset2, Rnh1, Rpl10a, Rpl29, Rps3a, Rps8, Sc5d, Scn4a, Sdcbp, Sdhd,
Sec11a, Secisbp2l, Selenof, Selenop, Serp1, Sert1, Slc10a1, Slc22a18, Slc25a10, Slc25a30, Slc38a3, Slc39a4, Slc39a8, Slc46a1, Slc6a18, Slco2b1, Slpi, Smpd1, Snrpel1, Snx3, Son, Sorbs2, Sptbn1, Srd5a2, Srsf5,
St3gal6, Stmn1, SULT1C1, Swi5, Tacr1, Tbce, Tcp1, Tfg, Thada, Tmbim6, Tmed10, Tmed2, Tmem14c, Tpcn1, Tpsb2, Tram1, Trim5, Ube2b, Ugdh, UGT1A6, Ugt2b15, Usp18, Vdac2, Vdac3, Vmp1,
Vps26a, Xylb, Ybx1, Zfhx4, Znrf1

Down-regulated or lower (320):
A2m, Acaa2, Acadl, Acadvl, Acox2, Acsl4, Acsm2, Acta2, Adh1c, Adra2b, Agxt2, Ahcy, Akr1a1, Alb, Alcam, Anapc11, Anapc2, Ang, Apcs, Apoa5, Apoe, ARD1, As3mt, Asgr1, Asgr2,
Asic3, Tat, Atp5mc1, Atp6v1c1, Atp6v1h, Azgp1, Baat, Babam2, Bola1, Bsg, Btf3, C18h18orf32, C1h11orf98, C1qa, C5h1orf210, C9, C9h2orf69, Ca3, Ccl6, Ccz1, Cd302, Cdc50a, Cdipt, Cdo1, Cdv3l1,
Cela1, Churc1, Cideb, Cisd1, Cisd3, Cmbl, Comt, Cops9, Cox7a2l, Cpn1, Creg1, Creld2, Crym, Ctsf, Cul3, Cxcl1, Cyb5a, Cycs, Cyp2c22, Cyp2e1, Cyp3a18, Cyp7a1, Dcxr, Ddx1, Decr1,
Degs1, Depp1, Dgat2, Dhrs1, Dis3l, Dlc1, Dnaja2, Uox, Dohh, Dusp11, Eef1b2, Eif2s1, Eif3g, Eif4g2, Etf1, Exosc5, F10, Fabp1, Fabp7, Fam98a, Farsb, Fasn, Fbp1, Fbxo9, Fcgrt,
Fetub, Fgb, Fh, Fkbp11, Fmo1, Fos, Ftcd, G0s2, G3bp2, Gadd45gip1, Gars1, Gbe1, Gc, Gda, Gk, Glul, Glyatl2, Gnmt, Grhpr, Grpel1, Gspt1, Guk1, Hacl1, Hal, Hao2,
Herpud1, Hikeshi, Hprt1, HSD3B, Hspa5, Hspa8, Ibsp, Il33, Immt, Isca2, Itih3, Katnbl1, Kcna2, Kgd4, Khk, Kmt2b, Lage3, Lamtor2, Ldha, Ldhal1, Lias, LOC679725, LOC685548, Lrp1, Lyplal1,
Macrod1, Manf, Mat1a, Mbl1, Mcee, Mdh2, Mgat4b, Mgst1, Mpc1, Mpnd, Mrpl15, Mrpl17, Mrpl42, Mrps14, Mrps23, Mrps25, Mrps5, Mrps9, Msrb1, Mtarc1, Mtarc2, Mtch2, Nap1l4, Ndufa5, Ndufb11,
Ndufb7, Ndufb8, Ndufs2, Nipsnap1, Nit1, Nit2, Nme2, Nnt, Npc2, Nr0b2, Nr1h3, Nr1i2, Nrbp2, Nrep, Nsun2, Nudt4, Nupr1, Pacc1, Pah, Papss2, Pbld1, Pck1, Pdia5, Peli1, Pemt,
Pfdn5, Pfkfb1, Pgap6, Phb2, Pigu, Pitpnb, Pklr, Pc, Pole4, Polg2, Polr2i, Ppa1, Ppp1r3c, Prdx1, Prkd3, Prodh1, Prodh2, Psma2, Psma4, Psma6, Psmb2, Psmb3, Psmc1, Psmc2, Psmd3,
Psme1, Pttg1ip, Pum3, Pxmp4, Rab29, Rai14, Rarres2, Rbis, Rcl1, Rdh7, Retsat, RGD1563521, Rnd2, Rpl10, Rpl18, Rpl23, Rpl39, Rpl6, Rps10, Rps11, Rps15, Rps17, Rps19, Rps20, Rps6,
Rrp7a, Samm50, Sar1b, Scp2, Sdhb, Sds, Sec23b, Serf2, Serpina10, Serpina3c, Serpina3n, Serpind1, Shmt2, Slc22a7, Slc66a2, Slc6a13, Smad5, Sod1, Sparc, Spp2, Sqor, Srm, Ssr2, Stac3, Stap2,
Stard10, Stat3, Stt3b, Sult1a1, Sult1e1, Sult2a1, Sumo3, Tarbp2, Tbca, Tfrc, Timm13, Tln2, Tm4sf4, Tmed9, Tmem126a, Tmem147, Tmem176a, Tmem205, Tprg1l, Tpt1, Trir, Tsc22d1, Tsku, Tst, Ttc1,
Ttc13, Tubb4b, Txn1, Txnip, Tyrobp, Ugp2, Upb1, Uqcc2, Uqcrc2, Urah, Usp38, Vegfa, Vkorc1, Vps29, Vtn, Wdr12, Wfdc2, Yipf1, Yipf5, Yrdc
